Organism: Homo sapiens
Source: Enrichr library LINCS L1000 Chem Pert
Set type: genes differentially expressed after treatment with a drug or compound
Resource: https://clue.io/

Up-regulated or higher (97):
- ABCA8 (ATP binding cassette subfamily A member 8)
- ABCG1 (ATP binding cassette subfamily G member 1)
- AGR2 (anterior gradient 2, protein disulphide isomerase family member)
- AHNAK (AHNAK nucleoprotein)
- AMIGO2 (adhesion molecule with Ig like domain 2)
- ATM (ATM serine/threonine kinase)
- BTG1 (BTG anti-proliferation factor 1)
- CD55 (CD55 molecule (Cromer blood group))
- CDIPT (CDP-diacylglycerol--inositol 3-phosphatidyltransferase)
- CDKN1B (cyclin dependent kinase inhibitor 1B)
- CDKN1C (cyclin dependent kinase inhibitor 1C)
- CEACAM6 (CEA cell adhesion molecule 6)
- COMT (catechol-O-methyltransferase)
- CRIP1 (cysteine rich protein 1)
- CTDSP2 (CTD small phosphatase 2)
- DEPTOR (DEP domain containing MTOR interacting protein)
- DNAJC12 (DnaJ heat shock protein family (Hsp40) member C12)
- EEF1D (eukaryotic translation elongation factor 1 delta)
- EID1 (EP300 interacting inhibitor of differentiation 1)
- EIF4B (eukaryotic translation initiation factor 4B)
- ERBB3 (erb-b2 receptor tyrosine kinase 3)
- EXPH5 (exophilin 5)
- FOXO3 (forkhead box O3)
- FXYD3 (FXYD domain containing ion transport regulator 3)
- GALNT7 (polypeptide N-acetylgalactosaminyltransferase 7)
- GARRE1 (granule associated Rac and RHOG effector 1)
- GCC2 (GRIP and coiled-coil domain containing 2)
- GDF15 (growth differentiation factor 15)
- GOLGB1 (golgin B1)
- GUSBP3 (GUSB pseudogene 3)
- H2AC6 (H2A clustered histone 6)
- H2BC5 (H2B clustered histone 5)
- HADHA (hydroxyacyl-CoA dehydrogenase trifunctional multienzyme complex subunit alpha)
- HBP1 (HMG-box transcription factor 1)
- HOXC6 (homeobox C6)
- HSD17B11 (hydroxysteroid 17-beta dehydrogenase 11)
- IFITM1 (interferon induced transmembrane protein 1)
- IGBP1 (immunoglobulin binding protein 1)
- KAT6B (lysine acetyltransferase 6B)
- KDM5B (lysine demethylase 5B)
- KDM5D (lysine demethylase 5D)
- KLHDC2 (kelch domain containing 2)
- KLHL24 (kelch like family member 24)
- LAMP2 (lysosome associated membrane protein 2)
- LGALS1 (galectin 1)
- LGALS8 (galectin 8)
- LOC100272216
- LRRFIP1 (LRR binding FLII interacting protein 1)
- LTBP3 (latent transforming growth factor beta binding protein 3)
- LXN (latexin)
- MAGEA3 (MAGE family member A3)
- MAGEA6 (MAGE family member A6)
- MAP7 (microtubule associated protein 7)
- MARF1 (meiosis regulator and mRNA stability factor 1)
- MINDY1 (MINDY lysine 48 deubiquitinase 1)
- MLPH (melanophilin)
- MOAP1 (modulator of apoptosis 1)
- MVP (major vault protein)
- MXI1 (MAX interactor 1, dimerization protein)
- N4BP2L2 (NEDD4 binding protein 2 like 2)
- NBR1 (NBR1 autophagy cargo receptor)
- NCK2 (NCK adaptor protein 2)
- NEAT1 (nuclear paraspeckle assembly transcript 1)
- NOTCH2NLA (notch 2 N-terminal like A)
- NPIPB3 (nuclear pore complex interacting protein family member B3)
- PAPSS2 (3'-phosphoadenosine 5'-phosphosulfate synthase 2)
- PCMTD2 (protein-L-isoaspartate (D-aspartate) O-methyltransferase domain containing 2)
- PDCD4 (programmed cell death 4)
- POLR1D (RNA polymerase I and III subunit D)
- PRAME (PRAME nuclear receptor transcriptional regulator)
- REEP5 (receptor accessory protein 5)
- RGS10 (regulator of G protein signaling 10)
- RPL36 (ribosomal protein L36)
- RPS4Y1 (ribosomal protein S4 Y-linked 1)
- S100P (S100 calcium binding protein P)
- SAT1 (spermidine/spermine N1-acetyltransferase 1)
- SECISBP2L (SECIS binding protein 2 like)
- SFRP4 (secreted frizzled related protein 4)
- SIDT2 (SID1 transmembrane family member 2)
- SLC12A2 (solute carrier family 12 member 2)
- SLC38A2 (solute carrier family 38 member 2)
- SNHG32 (small nucleolar RNA host gene 32)
- SNX2 (sorting nexin 2)
- SPDEF (SAM pointed domain containing ETS transcription factor)
- SRGN (serglycin)
- STK10 (serine/threonine kinase 10)
- TCN1 (transcobalamin 1)
- TFF1 (trefoil factor 1)
- TFF3 (trefoil factor 3)
- TMC5 (transmembrane channel like 5)
- TRPM4 (transient receptor potential cation channel subfamily M member 4)
- TSPAN4 (tetraspanin 4)
- TTC3 (tetratricopeptide repeat domain 3)
- TXNIP (thioredoxin interacting protein)
- VPS28 (VPS28 subunit of ESCRT-I)
- ZKSCAN1 (zinc finger with KRAB and SCAN domains 1)
- ZNF277 (zinc finger protein 277)

Down-regulated or lower (118):
- TUBG1 (tubulin gamma 1)
- SCML1 (Scm polycomb group protein like 1)
- FEN1 (flap structure-specific endonuclease 1)
- FOXM1 (forkhead box M1)
- CDC6 (cell division cycle 6)
- GPX3 (glutathione peroxidase 3)
- CENPA (centromere protein A)
- IFRD2 (interferon related developmental regulator 2)
- PDE8B (phosphodiesterase 8B)
- EIF4E (eukaryotic translation initiation factor 4E)
- TRA2B (transformer 2 beta homolog)
- TUBB4B (tubulin beta 4B class IVb)
- TMEM97 (transmembrane protein 97)
- CDC20 (cell division cycle 20)
- PLK1 (polo like kinase 1)
- CEP55 (centrosomal protein 55)
- MCM4 (minichromosome maintenance complex component 4)
- PARP2 (poly(ADP-ribose) polymerase 2)
- CCNF (cyclin F)
- TUBA4A (tubulin alpha 4a)
- TACC3 (transforming acidic coiled-coil containing protein 3)
- GPX1 (glutathione peroxidase 1)
- KIF18B (kinesin family member 18B)
- CDCA8 (cell division cycle associated 8)
- RRM2 (ribonucleotide reductase regulatory subunit M2)
- PTGDS (prostaglandin D2 synthase)
- PNP (purine nucleoside phosphorylase)
- SUB1 (SUB1 regulator of transcription)
- SMC4 (structural maintenance of chromosomes 4)
- CKS1B (CDC28 protein kinase regulatory subunit 1B)
- CCND3 (cyclin D3)
- CALR (calreticulin)
- BIRC5 (baculoviral IAP repeat containing 5)
- S100A2 (S100 calcium binding protein A2)
- NCAPG (non-SMC condensin I complex subunit G)
- UBE2C (ubiquitin conjugating enzyme E2 C)
- NSD2 (nuclear receptor binding SET domain protein 2)
- GINS2 (GINS complex subunit 2)
- GNAS (GNAS complex locus)
- HOXA5 (homeobox A5)
- EBP (EBP cholestenol delta-isomerase)
- RAD51AP1 (RAD51 associated protein 1)
- DBF4 (DBF4-CDC7 kinase regulatory subunit)
- SPC25 (SPC25 component of NDC80 kinetochore complex)
- TUBB2A (tubulin beta 2A class IIa)
- HSPH1 (heat shock protein family H (Hsp110) member 1)
- MAD2L1 (mitotic arrest deficient 2 like 1)
- GABBR2 (gamma-aminobutyric acid type B receptor subunit 2)
- DONSON (DNA replication fork stabilization factor DONSON)
- CDKN3 (cyclin dependent kinase inhibitor 3)
- EREG (epiregulin)
- IL17RB (interleukin 17 receptor B)
- SRM (spermidine synthase)
- FABP7 (fatty acid binding protein 7)
- AURKA (aurora kinase A)
- DLGAP5 (DLG associated protein 5)
- MYBL2 (MYB proto-oncogene like 2)
- GPC3 (glypican 3)
- CTPS1 (CTP synthase 1)
- ACSL4 (acyl-CoA synthetase long chain family member 4)
- PEA15 (proliferation and apoptosis adaptor protein 15)
- CA2 (carbonic anhydrase 2)
- ANP32E (acidic nuclear phosphoprotein 32 family member E)
- NPTX2 (neuronal pentraxin 2)
- TMEM158 (transmembrane protein 158)
- FGFR3 (fibroblast growth factor receptor 3)
- FRZB (frizzled related protein)
- CDC42 (cell division cycle 42)
- RFC3 (replication factor C subunit 3)
- KIF15 (kinesin family member 15)
- AFP (alpha fetoprotein)
- LMO3 (LIM domain only 3)
- PPIC (peptidylprolyl isomerase C)
- AKR1B10 (aldo-keto reductase family 1 member B10)
- ATAD2 (ATPase family AAA domain containing 2)
- RGCC (regulator of cell cycle)
- PEG10 (paternally expressed 10)
- TCL1A (TCL1 family AKT coactivator A)
- RUBCNL (rubicon like autophagy enhancer)
- CDCA3 (cell division cycle associated 3)
- CDH2 (cadherin 2)
- POSTN (periostin)
- AURKB (aurora kinase B)
- ZWINT (ZW10 interacting kinetochore protein)
- TPX2 (TPX2 microtubule nucleation factor)
- GAL (galanin and GMAP prepropeptide)
- SNRNP25 (small nuclear ribonucleoprotein U11/U12 subunit 25)
- ENPP2 (ectonucleotide pyrophosphatase/phosphodiesterase 2)
- HSPA14 (heat shock protein family A (Hsp70) member 14)
- ESPL1 (extra spindle pole bodies like 1, separase)
- LBR (lamin B receptor)
- PA2G4 (proliferation-associated 2G4)
- MCM10 (minichromosome maintenance 10 replication initiation factor)
- CKS2 (CDC28 protein kinase regulatory subunit 2)
- FGG (fibrinogen gamma chain)
- KRT15 (keratin 15)
- PBK (PDZ binding kinase)
- EZH2 (enhancer of zeste 2 polycomb repressive complex 2 subunit)
- KPNA2 (karyopherin subunit alpha 2)
- DCK (deoxycytidine kinase)
- RFC4 (replication factor C subunit 4)
- CCNA2 (cyclin A2)
- AKR1C1 (aldo-keto reductase family 1 member C1)
- HLA-DQA1 (major histocompatibility complex, class II, DQ alpha 1)
- LYPLA1 (lysophospholipase 1)
- STMN1 (stathmin 1)
- CDK1 (cyclin dependent kinase 1)
- H4C3 (H4 clustered histone 3)
- SLC5A6 (solute carrier family 5 member 6)
- HLA-B (major histocompatibility complex, class I, B)
- BUB1 (BUB1 mitotic checkpoint serine/threonine kinase)
- GBP1 (guanylate binding protein 1)
- PGAM1 (phosphoglycerate mutase 1)
- UBE2S (ubiquitin conjugating enzyme E2 S)
- TRIP13 (thyroid hormone receptor interactor 13)
- PSMB3 (proteasome 20S subunit beta 3)
- MELK (maternal embryonic leucine zipper kinase)
- KRT5 (keratin 5)

Gene list: LJP006 SKBR3 24H-ZSTK-474-3.33
